Organism: Homo sapiens
Source: Harmonizome dataset NIBR DRUG-seq U2OS MoA Box Gene Expression Profiles
Set type: drug perturbation
Association: gene-drug perturbation associations by differential expression of gene following drug perturbation
Measurement: gene expression by RNA-seq

Increased expression (1):
APRT

Set: AF-87-II41_0.1uM
Dose=0.1uM, N-(p-Amylcinnamoyl)anthranilic acid, Phospholipase A2 (PLA2) Inhibitors;TRPC6 Inhibitors;TRPM8 (TRP-p8.  CMR1) Antagonists;TRPM2 Antagonists targeting TRPC6, TRPM2, TRPM8, PLA2G10 (Novartis, 5353376)
Link: https://pubchem.ncbi.nlm.nih.gov/compound/5353376
